Organism: Homo sapiens
Source: Enrichr library RNAseq Automatic GEO Signatures Human
Set type: genes differentially expressed between conditions of a GEO RNA-seq study

Up-regulated or higher (250):
GET1, C9orf72, AL023875.1, H2AC18, METTL23, MIF4GD, C6orf120, ITGA4, ELOVL7, CCDC87, KRABD2, EXOC5, DPT, SELENOT, TRPS1, ITM2A, AKAP9, LMBRD2, NRN1, MYO15A, TNFRSF19, RP11-598P20.3, CALCRL, SMPDL3A, TMEM106B,
DHX40, EFR3A, ATP1B1, VMP1, ENPP6, FCRLB, PPM1E, DYRK2, DSG2, ROR2, WSCD1, TWSG1, TMX1, TMEM182, RHOT1, LSMEM2, SMIM19, NR3C1, SCN3A, RP11-724O16.1, GALNTL6, RP11-325K19.2, MIB1, MYADML2, MEGF10,
PTGES3L, CDH7, SLC51B, CEMIP2, KIAA1549L, TMEM169, MBLAC2, STUM, POPDC1, CASS4, ST8SIA4, C17orf58, PRSS23, TMEM14B, LUM, NDUFB5, INTS2, C1GALT1, DIPK2A, DENND1B, PDE3A, FAM9C, PPEF2, TMEM38B, TANC2,
IFT70A, TSPAN3, SEC16B, GM2A, BPHL, ITGB8, C5orf15, SNTB1, ATP9A, CPEB4, LRRC39, ENPP4, PCDHB3, ALDH5A1, NRIP1, SEMA3A, TMEM232, GCSH, IRAK4, AK9, TMED7, TM2D1, C18orf32, NDFIP1, TRPC1,
CLCN3, SMIM11B, SLC39A11, RNFT1, MAGT1, TMSB4Y, TMEM123, PRRG1, MTNAP1, CNIH1, ADGRL2, PM20D2, PLTP, SSPN, RCN2, MAMDC2, SH3RF2, CFL2, ESRRG, SGCE, SIAE, PAQR3, BBS12, SCAMP1, KLHL31,
EPHA3, RASGRP1, IFI6, RNF141, ZNHIT3, AGL, ASAH1, CPD, FABP7, RIMBP3, NRK, TMTC2, C14orf132, CRPPA, ASB18, GMFB, SERPINB1, MGAT2, SLC35F5, MIS12, ZNF624, PAM, SWAP70, ATMIN, MRPL33,
PABPC5, LIN7A, LRRN3, DLGAP1, FAM174A, TMEM245, IFT70B, PRRX1, THBS4, CCDC144BP, IGFBP3, CD164, MRPL10, GPR61, CTBS, SLC39A10, ETFRF1, GREB1L, FGF12, SEL1L, ERLIN2, PCYOX1, PRKAR1A, MAP9, CEBPZOS,
FAM171B, COL21A1, ADPRM, ZBTB41, SHISA2, ARSK, NDUFA5, PCDHB1, CYB5D2, SPTLC2, TMED10, HNF4G, METTL2A, CHURC1, DAAM1, C21orf91, PCDH15, TMEM101, MXRA7, INPP4B, GARIN5A, FUNDC1, CRISPLD1, OXR1, RP11-849F2.7,
SEMA3D, RP5-1028K7.3, NEK7, PLCG2, PRICKLE1, NECTIN3, KRT10-AS1, TP53TG3D, ADGRL3, TNFSF13B, CTSO, TEX14, APCDD1, GUCY1B1, STYX, PPIC, VGLL4, ZDHHC2, PIGN, ARL6IP5, AGPAT5, B3GALT2, SDF2, TMEM47, SLC25A30,
FRMD6, CACNA2D1, USO1, SERINC1, HS2ST1, SRSF12, HEATR6, HSPA13, SLC25A46, SPATA7, MBTPS2, RWDD2B, KLHL28, TSKS, OSTM1, BCHE, TOB1, MRPL45, CA9, BNIP3P1, SEMA3C, CCDC47, GAPDHP29, BCKDHB, EDEM2

Down-regulated or lower (250):
ABC14-864958H18.2, ABTB1, ADAMTS7, ADM5, AGER, AGRN, AKAP17A, AKAP8L, AMPD2, ANAPC2, AP5Z1, ARHGAP33, ARHGEF11, ARHGEF25, ASB6, ASNS, ATAD3B, ATG4B, ATN1, BCAR3, BOP1, BRAT1, BUB1B, C1orf159, CACNA1C,
CACTIN, CAD, CBX6, CCDC22, CCHCR1, CCNB1, CCND2, CDC20, CDC37, CDCA5, CDK11A, CDK16, CENPT, CEP170B, CHKB, CHRDL1, CHTF18, CIC, CLASRP, COL4A2, CORO6, CPSF1, CROCC, CRTC2, CTD-2192J16.22,
CTDSP1, CXXC1, CYFIP2, CYP27B1, DAZAP1, DCAF15, DDX39A, DDX51, DGAT1, DND1, DPYSL4, DVL3, ECEL1, ECM1, EME2, EML3, ENTPD1, EPHA1, EPHB3, ESPL1, EXOSC10, EZH2, FAM193B, FASN, FASTK,
FBRS, FBRSL1, FBXL6, FBXW5, FCGBP, FERMT3, FOXM1, G6PD, GBF1, GDI1, GFUS, GLI1, GLYCTK, GPAA1P1, GPSM1, GRK2, GTPBP3, HAUS7, HJURP, HMG20B, HNRNPA1P32, HOXC5, HSPA1B, IER2, IGHMBP2,
IMPDH1, INPP5E, INTS1, IQGAP3, IRAK1, KIF18B, KIF22, KIF26B, KIF2C, KIF7, KIFC1, KLC2, KLHL17, KLHL25, KRABD3, KRI1, LCAT, LIG1, LMF2, LMX1B, LRCH4, LSS, LTBP3, LTBP4, LY6G6C,
LZTR1, MACROD1, MAP3K6, MAP4K2, MAPK11, MED22, MIB2, MIIP, MTA2, MUM1, MXD3, MYCN, MYO9B, NAPRT, NCAPG, NCAPH2, NCKAP5L, NDC80, NDOR1, NOP2, NT5DC2, NUP188, NYAP1, ODF2, OGFR,
OLFM1, OTUD5, P2RY11, PANK4, PAXX, PCDHGC4, PCNT, PCNX2, PHF1, PHGDH, PHLDA3, PI4KAP2, PIAS3, PIDD1, PIF1, PITX3, PLCB3, PLK1, PMEPA1, PNKP, POC1B-GALNT4, POLD1, POP1, PPAN, PRC1,
PRPH, PSRC1, PTBP1, PTPN23, PTTG1, PUS1, PXDC1, QTRT1, RABL6, RACGAP1, RAD54L, RASSF1, RECQL4, REEP4, RGS4, RP11-33O4.2, RPS6KA4, RTEL1, SAFB2, SALL3, SAP25, SARDH, SDCBP2, SETD1A, SF3A2,
SGSM3, SHC1, SLC12A7, SLC23A3, SLC26A10P, SLC39A13, SLC4A2, SMARCD3, SMG5, SMG9, SMIM11, SNAPC4, SORBS3, SPACA6, SPEG, SRRT, STK11IP, STK17B, STX10, SYT8, SYVN1, TACC3, TAOK2, THOP1, TMEM214,
TMEM259, TMOD4, TNPO2, TONSL, TPRN, TRABD, TRIM27, TRIM3, TRIP10, TRIP6, TRMT1, TROAP, TUBGCP6, TXLNA, TYK2, ULK3, VARS1, VAV2, VPS28, WDR62, WDR74, YJU2B, ZC3H12A, ZNF598, ZWINT

Gene set: Rh36 Xenograft Rita Gant61 GSE161235 1
Study: GSE161235
